GSE124375_10_v_9_chd2_mouse
Mus musculus (genes given as human orthologs), Harmonizome dataset RummaGEO Gene Perturbation Signatures

e13.5 wt mef matched chaserr+/ chd2+/ cross vs mef ko (RummaGEO, )

Study: GSE124375
Link: https://rummageo.com/term-search?q=GSE124375
Set type: gene perturbation
Association: gene-gene perturbation associations by differential expression of genes across RNA-seq samples from NCBI GEO
Measurement: gene expression by RNA-seq

Increased expression (416):
ABCA12, ABCC3, ABCF1, ABHD12B, ACOX2, ACP3, ACTN2, ACVR1B, ACY1, ADM, AFAP1L1, AFAP1L2, AFF1, AGRP, AK2, ANGPTL4, ANKRD24, ANO1, ANXA6, ANXA9, AOC2, AP1M2, APOBEC1, AQP4, ARHGAP40,
ARHGDIG, ARHGEF37, ARPP21, ASB2, ATG9B, ATP5MC3, ATP5ME, ATP5MJ, AXIN2, B4GALT5, BCCIP, BNIP1, BPIFC, BRK1, C11orf42, C11orf98, C16orf96, C1QB, C2CD4C, C3orf22, C3orf52, C6orf132, CACFD1, CASP14, CAV3,
CAVIN3, CCDC9, CD22, CD244, CD34, CDC37, CDC42SE1, CDCP1, CDK5, CDS1, CEACAM19, CEBPD, CERS3, CFAP73, CFB, CH25H, CHD2, CHRD, CIMIP3, CKAP4, CLDN4, CLDN7, CLTB, CMA1, CNDP2,
CNGA4, COBL, COL17A1, COTL1, COX17, COX6B1, CRACDL, CRNN, CRYM, CSRNP1, CSRP1, CTLA4, CXCL14, CXCL16, CYSRT1, DES, DESI1, DGKA, DNAH1, DNASE1L3, DNLZ, DPCD, DSC3, DSG3, DSPP,
DUOXA1, DUSP2, EDEM1, EGFLAM, EIF4A1, ELF3, EMC4, ENC1, ENDOG, ENDOU, EPCAM, ERBB3, ESRP2, ETS1, EVA1A, EVPL, EZR, F11R, FAM114A2, FAM167A, FAM174B, FAM174C, FAM25A, FARS2, FAT2,
FBXL17, FERMT1, FFAR4, FGF21, FOXN1, FOXRED1, FUT7, FXYD3, FZR1, GAP43, GCKR, GID4, GJC2, GMPPB, GNA15, GPR132, GPRC6A, GRHL2, GRHL3, GRIP2, GRK1, H3C1, H3C13, HAVCR2, HBEGF,
HDGFL2, HEYL, HIRIP3, HIVEP1, HKDC1, HSPB1, ICAM1, IFI44L, IFT43, IL12A, IL24, IL36R, IL36RN, IL4, IRF2, IRF6, ITGA5, ITGAL, ITGB4, ITPKC, ITPR2, JPT1, KCNF1, KCNJ9, KLHDC8A,
KLHL18, KLK11, KLK5, KLK8, KMT5A, KREMEN1, KREMEN2, KRT14, KRT17, KRT19, KRT7, KRT80, KRTDAP, LAD1, LAMA3, LAMB3, LAMC2, LEMD2, LIF, LIG3, LMAN1L, LPCAT1, LRRN2, LSM7, LY6G6C,
LY6K, LYPD2, LYPD5, MAFF, MALL, MAP2K3, MAPK11, MAPK13, MBP, MESD, METRNL, MFSD6L, MICALL2, MLEC, MMGT1, MMP9, MRAP2, MRPL16, MRPL18, MRPS26, MRTFA, MSANTD3, MUC1, MUSK, MYF6,
MYH3, MYH7B, MYL11, MYL4, MYO5B, MYO7A, MYOD1, MYOG, MZB1, NAGS, NCCRP1, NDRG1, NDUFA1, NDUFA3, NDUFAB1, NDUFB9, NDUFS5, NECTIN4, NF2, NFIL3, NFKBIE, NIP7, NIPAL4, NNMT, NR2F1,
NRN1, NSFL1C, NUDT3, NUDT6, NUP210L, NXNL2, OAS3, OCLN, OGDH, OLFM1, OLFML1, OR13J1, OVOL1, OXCT2, P2RX2, P2RY2, PACSIN3, PADI2, PDGFB, PFDN1, PFDN6, PGLYRP2, PGLYRP4, PGS1, PHF5A,
PIANP, PINLYP, PKP1, PKP3, PKP4, PLA2G15, PLEKHH1, PLET1, PLIN2, PMEL, POLR2L, POLR3A, PPIB, PPIF, PPP1R13L, PRF1, PRKCD, PRKRIP1, PRR5, PRSS22, PSMG4, PTGES, PTPRN, PTPRU, RAB15,
RAB17, RABGEF1, RAE1, RBM17, RCN1, REXO2, RFTN2, RIN3, RIPOR1, RMC1, RNASE1, RNF186, RPL36, RPS21, RPS3, RPTN, RRBP1, RSL24D1, RUNDC1, RXFP4, S100A11, S100A16, S100A4, SACK1H, SCN2B,
SDR42E1, SERPINB2, SHANK2, SHOC1, SLC10A7, SLC15A3, SLC25A29, SLC25A45, SLC26A9, SLC39A5, SLC5A9, SLC66A2, SLCO2A1, SLCO2B1, SLCO3A1, SLURP1, SMCO1, SNRPF, SNURF, SNX11, SNX32, SPATS2L, SPEF1, SPG7, SPHK1,
SPRED3, SPRY4, SPTLC3, SRD5A1, SRSF5, SRSF9, STARD5, SULT2B1, SYNPO2L, TACSTD2, TAP2, TBC1D16, TDRD7, TEX2, TGFB1, TINAGL1, TIPE2, TMCC3, TMDD1, TMEM101, TMEM51, TMPRSS11D, TMPRSS2, TMPRSS4, TMPRSS5,
TNFAIP3, TNK1, TNNC1, TNNI1, TNNT1, TNS4, TNXB, TPD52L2, TRIM56, TRIM72, TSEN2, TSPAN15, TSPAN33, TTC12, TTC39C, TTF1, TTLL3, UBE2G2, ULBP1, UMPS, UNC45B, USP2, VASP, VPS25, VTCN1,
WDR1, WFDC2, WIPI1, WNT10A, WNT2B, WNT4, WNT7A, WNT7B, XKRX, ZBTB18, ZNF217, ZNF221, ZNF750, ZNF784, ZNF786, ZYX

Decreased expression (290):
DPPA5, SSPN, BRWD3, RBM15, IGDCC3, RPS6, RPS8, FOXH1, ITFG1, BAAT, CGNL1, RGS17, CLEC5A, HSD17B7, HOXA3, SDC2, MARF1, NPHS1, PIPOX, CEND1, RPL39, FGF4, ANKIB1, PRTG, ERAS,
ACSL3, LIN28A, RPL23, H3-3B, TMC5, CACNB4, KCNT2, PLK5, MC2R, FGF19, DEGS1, RPS20, NOG, FPGT, CEP70, TMEM41B, TCEANC, BTF3L4, POGLUT3, GSDME, ZNF365, CBX7, MRPL41, RPL14, GSX2,
NHS, GCLM, ARL2BP, ZNF22, PIGP, HORMAD1, CYP21A2, ABHD5, NEUROG1, DKK3, DPPA3, KCTD12, PXDN, COX7C, CNDP1, IRAK1BP1, AGFG2, PAM16, MTCH2, SCCPDH, ELOVL6, PPIA, HOXB1, FOXD1, DMRT1,
KCTD19, COA6, TAF9B, C12orf71, GHSR, LSS, OR2W1, FOXD4, SLC27A2, IAH1, SERF1B, MBLAC2, SERPINB10, PHF21B, NUTF2, TBCK, DBX1, MME, ATP6V0C, BMP5, ASCL4, RPL11, OR6J1, KHDRBS2, ERH,
HES3, UBE2L3, MED12L, KIAA0232, EBF4, TTC39B, OMD, SOX3, CDH11, HMGCS1, WNT16, SLC38A9, CFAP68, LRRC36, TEX51, USP50, SLC38A8, RSAD1, ALDH8A1, CRIPTO, ARMCX1, GMPR, SLC34A3, GULP1, NDUFB4,
TDRD3, DNAJB14, AP1AR, DPPA4, ULK4, JAKMIP1, TARS3, RABIF, NANOG, OTUD7B, MAT2B, MTSS1, UTF1, ARHGEF9, IDS, GABARAP, IFT70B, GREB1L, CRISP2, PDF, SLC39A8, RPS29, COL24A1, POU5F1, TMEM106B,
BRICD5, CSTF2T, PHACTR2, GAB1, MRPL51, RPL17, LRAT, CXCL12, FAM181A, H2AZ1, MTMR1, ADGRB3, GLDC, NODAL, RPL5, HSF2, OGN, SEC61G, RPS13, PPM1D, RPL10, CNIH1, TP73, HSCB, HOATZ,
OR4Q3, CCDC148, AHCYL2, LYRM1, RPS15A, CA10, TRIML1, RPL36A, MRPL23, CD226, ZNF317, PALMD, UIMC1, NTAN1, VRTN, IDI1, EPHA3, SARNP, SLC66A3, KIF16B, CLVS2, CCDC181, F9, HMGN5, PYURF,
TMEM69, COMMD3, PBDC1, RPL38, SPG21, TFDP2, PCYT1B, FAM114A1, TRH, SALL4, COX7A2L, SLC5A3, MED31, APBB2, C3orf80, SNRPG, DMRTB1, NDUFV2, RPL10A, NUFIP1, MYCN, GJA1, STARD4, CTSK, SLC38A6,
CERS4, CHSY1, MDFIC, ANKRD40CL, IMPACT, HMGN3, FGF8, MAF, HIGD1A, FAU, TMEM192, RCHY1, ARHGAP6, PIP4P2, MSMO1, GBX2, PDE12, RPS26, ACADM, CMC1, STK26, PBX3, DPPA2, COL11A1, OR4P4,
TSPYL2, CEBPZOS, OTX2, WDR76, LYRM4, ATP5MC2, RNF207, CFH, ACLY, TMED10, SOX1, RPL12, ZFP36, OXCT1, USP11, TMEM209, ZNF660, NRK, ZNF394, LACTB2, REC8, OR52D1, SNAPC5, PNMA5, PLIN5,
STAP1, HACE1, WDR17, SLC15A5, RPS27A, CPNE9, PLAGL1, PATL1, FOXC1, ARSG, ZFP2, ESRRB, AARD, ERG28, SC5D
